Organism: Homo sapiens
Source: CM4AI KOLF21J CRISPRi Gene Perturbation Atlas, Harmonizome

Up-regulated genes (84):
- ABCA3 (ATP binding cassette subfamily A member 3)
- ABCB5 (ATP binding cassette subfamily B member 5)
- ACBD3 (acyl-CoA binding domain containing 3)
- ALKAL1 (ALK and LTK ligand 1)
- ALOX12 (arachidonate 12-lipoxygenase, 12S type)
- ANKRD9 (ankyrin repeat domain 9)
- ASAP3 (ArfGAP with SH3 domain, ankyrin repeat and PH domain 3)
- ATP5MC2 (ATP synthase membrane subunit c locus 2)
- ATP6V0B (ATPase H+ transporting V0 subunit b)
- ATP6V1E2 (ATPase H+ transporting V1 subunit E2)
- BMF (Bcl2 modifying factor)
- BORCS7 (BLOC-1 related complex subunit 7)
- CACNA1G (calcium voltage-gated channel subunit alpha1 G)
- CALB1 (calbindin 1)
- CELSR3 (cadherin EGF LAG seven-pass G-type receptor 3)
- CHCHD1 (coiled-coil-helix-coiled-coil-helix domain containing 1)
- CLMN (calmin)
- CLSTN3 (calsyntenin 3)
- COX5B (cytochrome c oxidase subunit 5B)
- DBNDD2 (dysbindin domain containing 2)
- DEPDC4 (DEP domain containing 4)
- DRG2 (developmentally regulated GTP binding protein 2)
- ECSIT (ECSIT signaling integrator)
- EEF1B2 (eukaryotic translation elongation factor 1 beta 2)
- ESYT2 (extended synaptotagmin 2)
- FBXL18 (F-box and leucine rich repeat protein 18)
- FCHSD2 (FCH and double SH3 domains 2)
- GLOD4 (glyoxalase domain containing 4)
- GPC5 (glypican 5)
- GPKOW (G-patch domain and KOW motifs)
- GSDMD (gasdermin D)
- GSTA4 (glutathione S-transferase alpha 4)
- H3C12 (H3 clustered histone 12)
- HASPIN (histone H3 associated protein kinase)
- HSBP1L1 (heat shock factor binding protein 1 like 1)
- IFNGR1 (interferon gamma receptor 1)
- IL17D (interleukin 17D)
- INTS1 (integrator complex subunit 1)
- JPT1 (Jupiter microtubule associated homolog 1)
- KCTD6 (potassium channel tetramerization domain containing 6)
- KDM3A (lysine demethylase 3A)
- KICS2 (KICSTOR subunit 2)
- LIAS (lipoic acid synthetase)
- LYAR (Ly1 antibody reactive)
- MAP4K2 (mitogen-activated protein kinase kinase kinase kinase 2)
- MAPK1IP1L (mitogen-activated protein kinase 1 interacting protein 1 like)
- MRPL57 (mitochondrial ribosomal protein L57)
- MTFP1 (mitochondrial fission process 1)
- NBDY (negative regulator of P-body association)
- NECTIN1 (nectin cell adhesion molecule 1)
- NFKBIZ (NFKB inhibitor zeta)
- NPM3 (nucleophosmin/nucleoplasmin 3)
- PAF1 (PAF1 component of Paf1/RNA polymerase II complex)
- PAM (peptidylglycine alpha-amidating monooxygenase)
- PDP1 (pyruvate dehydrogenase phosphatase catalytic subunit 1)
- PICK1 (protein interacting with PRKCA 1)
- PLCB1 (phospholipase C beta 1)
- POFUT1 (protein O-fucosyltransferase 1)
- PRDX2 (peroxiredoxin 2)
- PSMG3 (proteasome assembly chaperone 3)
- RAB30 (RAB30, member RAS oncogene family)
- RING1 (ring finger protein 1)
- RPL11 (ribosomal protein L11)
- SENP5 (SUMO specific peptidase 5)
- SERF1B (small EDRK-rich factor 1B)
- SH2B1 (SH2B adaptor protein 1)
- SIVA1 (SIVA1 apoptosis inducing factor)
- SLBP (stem-loop histone mRNA binding protein)
- SPG21 (SPG21 abhydrolase domain containing, maspardin)
- SRGAP2 (SLIT-ROBO Rho GTPase activating protein 2)
- TALDO1 (transaldolase 1)
- TCF20 (transcription factor 20)
- TEN1 (TEN1 subunit of CST complex)
- THRB (thyroid hormone receptor beta)
- TMA16 (translation machinery associated 16 homolog)
- TPD52L1 (TPD52 like 1)
- TPK1 (thiamin pyrophosphokinase 1)
- TRIM23 (tripartite motif containing 23)
- TUBD1 (tubulin delta 1)
- TUBG2 (tubulin gamma 2)
- WAC (WW domain containing adaptor with coiled-coil)
- ZBTB17 (zinc finger and BTB domain containing 17)
- ZNF10 (zinc finger protein 10)
- ZNF239 (zinc finger protein 239)

Silenced gene: HAUS6
